Sunitinib_HepG2/C3A
Homo sapiens, Harmonizome dataset Tahoe Therapeutics Tahoe 100M Perturbation Atlas

Sunitinib perturbation in HepG2/C3A cell line (Tahoe Therapeutics)

Set type: drug perturbation
Association: gene-drug perturbation associations by differential expression of gene following drug perturbation
Measurement: gene expression by RNA-seq

Increased expression (100):
ERRFI1 ITGA2 APOB DSPP HSP90B1 HSP90AB1 KDM3A GBE1 SDC4 TPT1 NPM1 SPTBN1 DDIT4 PLOD2 CANX MDM2 RBM39 INSIG2 EEF1A1 MYH9 ENO1 P4HA1 RPS2 DHRS2 RPL7
JAK1 UACA EIF4G2 GPC3 CFB AKAP12 CCL20 SPAG9 B2M MATR3 ELL2 NEDD4L B4GALT5 RPS8 SOD2 ACSL3 EIF3A TMEM181 ARRDC3 SFTPA2 SERINC3 NCKAP1 PAPOLA NFKBIA A2M
SF3B1 SERINC1 HNRNPA1 ITIH2 SSR1 EIF3E NAP1L1 BNIP3 RNASET2 LRRC1 RPL11 FHIP1A ASH1L CEP350 WDR45B EIF3L CTNNA1 DNAJC1 PDIA6 TRIM26 HIF1A RLF RPS18 KIF5B SET
UBC YWHAZ HSPH1 TBC1D8 GFPT1 PTMA HSPA5 PCCA HNRNPH1 BHLHE40 ACSL4 ACTR2 HSPA8 PDGFB RPL7A IFNGR1 TF TIAL1 CHMP4B BTAF1 ARID4B APOE ATP2B1 HNRNPDL OPTN

Decreased expression (100):
- IGF2 (insulin like growth factor 2)
- SERPINA1 (serpin family A member 1)
- SERPINA3 (serpin family A member 3)
- SLC38A2 (solute carrier family 38 member 2)
- DLC1 (DLC1 Rho GTPase activating protein)
- MAML2 (mastermind like transcriptional coactivator 2)
- GPC6 (glypican 6)
- FN1 (fibronectin 1)
- ITGAV (integrin subunit alpha V)
- NKD1 (NKD inhibitor of Wnt signaling pathway 1)
- MT2A (metallothionein 2A)
- VCL (vinculin)
- SERPINE1 (serpin family E member 1)
- NPAS2 (neuronal PAS domain protein 2)
- TIMP1 (TIMP metallopeptidase inhibitor 1)
- DST (dystonin)
- PTCHD4 (patched domain containing 4)
- EGR1 (early growth response 1)
- PLCB1 (phospholipase C beta 1)
- PTPRM (protein tyrosine phosphatase receptor type M)
- EHBP1 (EH domain binding protein 1)
- FBF1 (Fas binding factor 1)
- ANKRD1 (ankyrin repeat domain 1)
- PDLIM5 (PDZ and LIM domain 5)
- SAMD4A (sterile alpha motif domain containing 4A)
- PTPRK (protein tyrosine phosphatase receptor type K)
- ARIH1 (ariadne RBR E3 ubiquitin protein ligase 1)
- LRMDA (leucine rich melanocyte differentiation associated)
- FARP1 (FERM, ARH/RhoGEF and pleckstrin domain protein 1)
- ZBTB20 (zinc finger and BTB domain containing 20)
- EML4 (EMAP like 4)
- DNAH17 (dynein axonemal heavy chain 17)
- ZNF644 (zinc finger protein 644)
- RERE (arginine-glutamic acid dipeptide repeats)
- PAWR (pro-apoptotic WT1 regulator)
- STK17A (serine/threonine kinase 17a)
- LMCD1 (LIM and cysteine rich domains 1)
- GPAM (glycerol-3-phosphate acyltransferase, mitochondrial)
- ITPR2 (inositol 1,4,5-trisphosphate receptor type 2)
- DOCK4 (dedicator of cytokinesis 4)
- SNTB1 (syntrophin beta 1)
- DCBLD2 (discoidin, CUB and LCCL domain containing 2)
- CRIM1 (cysteine rich transmembrane BMP regulator 1)
- ATP1A4 (ATPase Na+/K+ transporting subunit alpha 4)
- SRGAP1 (SLIT-ROBO Rho GTPase activating protein 1)
- GMDS (GDP-mannose 4,6-dehydratase)
- IGF2BP2 (insulin like growth factor 2 mRNA binding protein 2)
- UBASH3B (ubiquitin associated and SH3 domain containing B)
- AHR (aryl hydrocarbon receptor)
- BMPR2 (bone morphogenetic protein receptor type 2)
- MALRD1 (MAM and LDL receptor class A domain containing 1)
- CDH2 (cadherin 2)
- RPL35A (ribosomal protein L35a)
- NFAT5 (nuclear factor of activated T cells 5)
- FAT1 (FAT atypical cadherin 1)
- ATXN1 (ataxin 1)
- GNB1 (G protein subunit beta 1)
- BCL2L1 (BCL2 like 1)
- CYB5R3 (cytochrome b5 reductase 3)
- FILIP1L (filamin A interacting protein 1 like)
- PARD3 (par-3 family cell polarity regulator)
- PSME4 (proteasome activator subunit 4)
- CMIP (c-Maf inducing protein)
- NRIP1 (nuclear receptor interacting protein 1)
- FOXP1 (forkhead box P1)
- TPM1 (tropomyosin 1)
- CADM1 (cell adhesion molecule 1)
- PICALM (phosphatidylinositol binding clathrin assembly protein)
- RBM25 (RNA binding motif protein 25)
- GCC2 (GRIP and coiled-coil domain containing 2)
- MYO1E (myosin IE)
- LIMS1 (LIM zinc finger domain containing 1)
- SCN9A (sodium voltage-gated channel alpha subunit 9)
- SEC62 (SEC62 preprotein translocation factor)
- EPS8 (EGFR pathway substrate 8, signaling adaptor)
- CCN2 (cellular communication network factor 2)
- LYZ (lysozyme)
- SRRM2 (serine/arginine repetitive matrix 2)
- RPS6KA3 (ribosomal protein S6 kinase A3)
- HMGA1 (high mobility group AT-hook 1)
- RUNX1 (RUNX family transcription factor 1)
- LCOR (ligand dependent nuclear receptor corepressor)
- MBNL2 (muscleblind like splicing regulator 2)
- RALGAPA2 (Ral GTPase activating protein catalytic subunit alpha 2)
- COBLL1 (cordon-bleu WH2 repeat protein like 1)
- FAM107B (family with sequence similarity 107 member B)
- CNKSR3 (CNKSR family member 3)
- MAP4K4 (mitogen-activated protein kinase kinase kinase kinase 4)
- MAGI2 (membrane associated guanylate kinase, WW and PDZ domain containing 2)
- LPP (LIM domain containing preferred translocation partner in lipoma)
- RAB7A (RAB7A, member RAS oncogene family)
- SYNJ2 (synaptojanin 2)
- NFE2L2 (NFE2 like bZIP transcription factor 2)
- APOA1 (apolipoprotein A1)
- PPP1R9A (protein phosphatase 1 regulatory subunit 9A)
- APLP2 (amyloid beta precursor like protein 2)
- VEGFA (vascular endothelial growth factor A)
- ESF1 (ESF1 nucleolar pre-rRNA processing protein)
- NABP1 (nucleic acid binding protein 1)
- SLC2A3 (solute carrier family 2 member 3)
